# L-693403

Organism: Homo sapiens
Source: Enrichr library LINCS L1000 Chem Pert Consensus Sigs
Set type: genes differentially expressed after treatment with a drug or compound
Resource: https://maayanlab.cloud/sigcom-lincs/#/Download

Up-regulated or higher (246):
NES, CCNF, PSMD10, S100A10, PBX3, MAB21L2, TCFL5, RAMP1, MALT1, COBL, PITX1, WNT5A, TLE1, GM2A, SLC26A3, DPYSL3, ASS1, LOXL2, STOM, ALDH1A3, SATB2, GATM, CENPF, NCAM1, PBX1,
TFF3, TNS3, MGP, FZD5, FOS, GPC3, GALNT12, ZNF395, THAP11, PCNA, MAMLD1, ALDH1A2, KYNU, IFI16, MGLL, MCM5, MLPH, UTP14A, EGR2, SLC2A10, DAB2, IGFBP5, CARD10, CREB3L1, FGFR3,
PLXNB2, ACOX2, HLA-A, PRPS2, GAS6, L1TD1, TMX4, PLAT, HEY1, ADIRF, PLBD1, TRPM4, ITM2A, SCGB1D2, FOXN3, MAGEA3, GPNMB, COL6A3, CAMK2N1, RRP12, TMSB15A, TJP1, MAN2A1, NET1, C7,
GAL, HPCAL1, HOXC6, GREM1, NUSAP1, PDE4A, LIN28A, C2CD5, COL1A1, CAST, STK39, EGF, OPHN1, GRB7, BICD1, DLG5, TFF1, IL1B, RAP2C, ZDHHC6, TSPAN7, TOR1A, TSPAN8, PDE8B, ASPM,
WFDC1, DLK1, HMGCS1, FN1, AGR2, PHKB, NR3C1, S100A7, IGFBP4, SOX13, JAK1, ABHD6, SYCP2, ACTG2, EFCAB14, KIF20A, SEC62, SCG2, CHST15, ENPP1, FAR2, HSBP1, NT5E, C2CD2, SCGB2A2,
COL15A1, ELOB, TNC, DUSP5, LMNA, CENPE, RELN, VWF, GALNT6, UBL5, HLA-DRB1, PER3, BRD7, IL1RN, BARD1, CACNA1D, NANOG, FSTL1, MORC4, RASSF2, DBI, JARID2, ZCCHC14, ADO, GOLIM4,
PLEKHA5, ASAP2, TKTL1, TFPI, ACTA2, FGF13, MMP19, SERPINE2, SOX9, SLC39A8, CADPS2, HTRA1, HLA-B, ANOS1, RNASE6, ADH5, LRIG1, PIK3C2B, ALCAM, SERBP1, DUT, MAF, HS3ST1, COL1A2, ST6GALNAC2,
SPINK5, EFNB2, AK4, GLG1, CLDN8, RPS27L, LGALS3, PHLDA1, SRPX, CD44, HLA-DRA, PDLIM1, TAOK3, SPTAN1, SH3BP4, TYRP1, MYCN, ARL4A, RASA1, NR2F1, CD74, IRS1, MYH11, SERPINB2, GNAS,
PDZK1, HMG20B, HLA-DQA1, PIN1, TSPAN4, SPARCL1, DKK1, WNT5B, FGFR4, SRC, PAPSS2, KLHDC4, CRISP3, CDC20, CEP57, FAN1, MCM7, AKAP12, CHN2, ABCC3, VEGFC, TUFM, ANPEP, ZCCHC24, CHN1,
PHIP, DIRAS3, KRT8, SH3BGRL, PLSCR4, IFRD2, CHD1, CDCA4, NOP56, IQGAP2, G0S2, ZMIZ1, CTNNBL1, PLCB3, CXCL12, DAAM1, NASP, TSPAN3, SLCO2A1, CFDP1, RCN1

Down-regulated or lower (247):
CXCL10, TSPAN6, CFB, LTB, NFIL3, RAB4A, ELANE, NDEL1, ECHDC3, CTSB, UCHL1, DUSP3, ARMCX1, MELK, PROM1, TESC, TARP, TMEM14A, BPIFA1, TXNDC9, ATP6V0E2, BEX1, ADAMTS1, TFPI2, PLD3,
RAD23B, CXCL13, VTCN1, MPZL2, PDAP1, DLST, FYN, STEAP1, NOX4, PLA2G2A, KLF6, EMX2, HSPA6, ACO1, BNIP3, AK2, MAP7, AKR1B10, DSTN, TFEC, MBOAT7, IGFBP2, RDH5, CXCL11, KLF2,
MMP11, TACSTD2, GPI, LSR, WFDC2, CCNA1, CSTA, LAMB3, GLDC, LMO3, GLO1, CDO1, SSB, RTP4, EPHA3, MAX, LRRC17, IPO7, HSPB1, NPTX2, MICB, LTF, CEP76, LPAR6, CAMK2B,
PNMA8A, PGD, SORBS2, DIO2, GPER1, MNDA, CD58, CD27, ALDOC, BAX, BHMT2, DCK, SOCS2, FBXO2, CPM, DCLK1, CYP4B1, BPHL, STRAP, C1RL, CCN2, IL7R, NID1, UPK1B, ARPP21,
IKZF1, DEPP1, TRAM1, PTP4A1, JCHAIN, TIMM22, RASGRP2, ISG20, FAIM, MSMB, AKTIP, SST, GSTA1, GRINA, LMO4, DLD, COL2A1, MEOX2, UCP2, ARMCX3, IL32, SPART, BTG2, MAPK1, PFKM,
CYP1A1, PENK, MIA, SPP1, GCLM, SRPK2, CLDN3, UGT2B15, MMP7, NAMPT, EAF2, PPA1, LCN2, CCR2, CXCR4, VPREB3, SIX3, HSPA1A, PPP2R5E, HMOX1, PRAME, TCN1, NTRK2, SMAP1, TAF15,
CX3CL1, YME1L1, MAGEA4, MMP2, PGGHG, SPON1, BPGM, ALDH2, COL18A1, SERPINB9, PUF60, GABRP, VLDLR, GSTP1, TRIM22, CXCL2, CD2, NELL2, AKR1C2, DNAJC7, RBM3, PELI1, BIRC3, SOD2, RPA2,
HLA-DQB1, PRTN3, EIF5A, CTH, LY6E, HERPUD1, HIRA, TLR2, CYTIP, BAG1, EXT1, MSLN, SFTPB, ELOVL2, AKR1C1, MYH10, ARG2, CCN3, WDR45B, FSD1, MCL1, KRT14, USP18, OSBPL10, COL11A1,
RNASE2, ELOVL5, NXN, TNFRSF21, FOCAD, FLRT3, GPATCH8, GNLY, ANXA10, OPN3, RRS1, SLPI, ST3GAL5, PLEKHB1, BIRC2, SSR1, FPGS, PSMF1, ADCY1, FRY, DNAJB9, ASNS, ZNF274, SERPING1, PRKAR2B,
CXCL14, RHOB, MXRA7, APOBEC3G, NRXN2, STOML2, CD55, MSRB1, DCTN3, PSAP, SDC1, LACTB2, EN1, STK38, PRPF4, USP15, KIF1B, SCRIB, TKT, OAT, MDH2, APOL1
